Set: CPC014 A549 24H-t5223000-10.0
Species: Homo sapiens
Database: Enrichr library LINCS L1000 Chem Pert
Set type: genes differentially expressed after treatment with a drug or compound
Resource: https://clue.io/

Up-regulated or higher (22):
- ANAPC5 (anaphase promoting complex subunit 5)
- CD40 (CD40 molecule)
- CDC14A (cell division cycle 14A)
- DNAJC6 (DnaJ heat shock protein family (Hsp40) member C6)
- EHD2 (EH domain containing 2)
- EPS15 (epidermal growth factor receptor pathway substrate 15)
- ESR1 (estrogen receptor 1)
- HK1 (hexokinase 1)
- HSPG2 (heparan sulfate proteoglycan 2)
- HUNK (hormonally up-regulated Neu-associated kinase)
- IGKC (immunoglobulin kappa constant)
- IKZF1 (IKAROS family zinc finger 1)
- KATNA1 (katanin catalytic subunit A1)
- LMO4 (LIM domain only 4)
- MEIS3P1 (Meis homeobox 3 pseudogene 1)
- MTMR7 (myotubularin related protein 7)
- NBR1 (NBR1 autophagy cargo receptor)
- NCR3 (natural cytotoxicity triggering receptor 3)
- NPRL3 (NPR3 like, GATOR1 complex subunit)
- OLFML2B (olfactomedin like 2B)
- PDE4DIP (phosphodiesterase 4D interacting protein)
- PPIA (peptidylprolyl isomerase A)

Down-regulated or lower (19):
AKR1C1 ARHGAP25 BTC CALM1 CCL18 CD8B CEP135 CFLAR CLN3 CNPPD1 DAXX ESS2 GABRA4 HCG4 IKBKE NRIP3 PARP2 PTPN13 STAT5B
